Experiment: REST KD MOUSE GSE28141 CREEDSID GENE 1331 UP
Species: Mus musculus (genes given as human orthologs)
Database: ChEA3 benchmark signatures
Content: genes that go up after a single transcription factor is knocked out, knocked down or overexpressed (GEO study)

Genes (300):
ABCB6, ABCC5, ABITRAM, ACCSL, ACTN2, ADCY2, ALG11, ALK, ANKRD49, AOAH, AP3B2, AP3D1, APPL1, ARG2, ARL16, BAG4, BBOF1, BEX2, BICDL1, BRIP1, CASKIN2, CAVIN2, CCDC159, CCDC40, CCDC86,
CCL3, CD2, CD276, CDK5R1, CELSR3, CEND1, CEP41, CERT1, CHGA, CHRM3, CHRNB2, CKMT1A, CLGN, COG8, COL6A1, CPLX1, CPNE2, CPSF4L, CPSF6, CRYL1, CTNNAL1, CYP7B1, DCTD, DDAH1, DDX25,
DGAT2, DGCR8, DHX37, DIABLO, DIRAS1, DNAJB12, DNM2, DPP4, DPPA3, DRC4, DUSP6, EDN1, EEF1AKMT1, EGR1, EHD1, EIF2AK2, ELAVL3, EMC8, ENOX1, EQTN, ESAM, ESPNL, ESRP1, EXOC3L1, EXTL2,
FAM167A, FAM222B, FBLIM1, FBLL1, FBXO15, FGD2, FGFBP1, FKBP14, FKBP6, GABRB3, GABRD, GALNT9, GANC, GAS2L2, GATC, GBX2, GDAP1, GDAP1L1, GEMIN4, GFOD2, GID8, GNPTG, GPATCH2, GPRIN1, GPX2,
GRID2IP, HDAC1, HDC, HMCES, HORMAD2, HPCA, HSPH1, IFT88, IGFBP3, IMP4, INA, INTS5, IPO13, IREB2, JOSD2, KIZ, KLF3, KRCC1, KRT12, KRT14, LAIR1, LDHC, LDOC1, LENG9, LETMD1,
LMAN2L, LOXL3, LPAR4, LPAR6, LPXN, LRIF1, LRRC15, LRRC3, LYPLA2, MANBA, MANEAL, MAP10, MAPK8IP2, MAT2A, MCOLN3, MIB1, MICU1, MLKL, MMP24, MNMIP1, MNS1, MON1B, MRC1, MRM3, MS4A10,
MSC, MT2A, NANOS3, NAV1, NCOA5, NEFH, NFYC, NKRF, NLRP14, NOA1, NOC3L, NR6A1, NRIP3, NUDT5, NXPE4, OGT, ONECUT2, OTUD7A, OTULIN, OTX2, OVCA2, PCLO, PCNX4, PDCD10, PDCL3,
PDK1, PDLIM3, PDS5B, PES1, PIK3R3, PITPNA, PNMA2, POLDIP2, POLR1E, POLR1G, POMT2, PPM1D, PPM1E, PPP1R11, PPP1R26, PREB, PREX2, PRKCH, PRMT6, PRR9, PTER, RAB25, RAB34, RAB8A, RAD9B,
RAMP2, RANBP17, RASGEF1C, RASSF5, RBM15, RBM4, RBM43, RBM45, RELL2, RGS17, RGS7, RIC3, RIMS2, RIOX2, RIT1, RPS6KL1, RUNDC3A, SASS6, SCG3, SCG5, SCN3B, SEC63, SELENOI, SEPTIN10, SERPINF1,
SEZ6, SGCB, SH3BP5L, SHISA7, SIRT1, SLC10A3, SLC23A3, SLC24A4, SLC25A26, SLC35B4, SLC40A1, SLC46A1, SLIT2, SMPD3, SMPDL3B, SNCA, SOHLH1, SOX21, SPEN, SPHK2, SPIRE2, SPPL2B, SPRY4, SRD5A1, SRD5A3,
SRL, SRM, ST6GALNAC2, STARD8, STMN3, STX1A, SYN1, SYP, SYT4, TAB3, TAF7L, TASOR2, TBC1D25, TCAF2, TDRKH, TENM4, TFAP2C, TGFBRAP1, TMEM125, TMEM130, TMEM185B, TMEM198, TMEM82, TMEM92, TMPRSS13,
TPCN2, TPRN, TRH, TRMT61A, TSPYL3, TTC8, UBFD1, UBLCP1, UBR1, UBTFL1, UROS, USP16, VGF, VPS53, VSTM2L, WDR33, WDR45, WDR46, XPO5, ZBTB22, ZFHX2, ZFP41, ZFP42, ZSWIM4, ZSWIM5
